Set: LJP005 HS578T 3H-WZ-3105-3.33
Species: Homo sapiens
Database: Enrichr library LINCS L1000 Chem Pert
Set type: genes differentially expressed after treatment with a drug or compound
Resource: https://clue.io/

Up-regulated or higher (31):
- ABCC5 (ATP binding cassette subfamily C member 5)
- ADH1B (alcohol dehydrogenase 1B (class I), beta polypeptide)
- ALCAM (activated leukocyte cell adhesion molecule)
- ALDH2 (aldehyde dehydrogenase 2 family member)
- ANXA3 (annexin A3)
- BBLN (bublin coiled coil protein)
- CDH11 (cadherin 11)
- CFH (complement factor H)
- CLU (clusterin)
- COMP (cartilage oligomeric matrix protein)
- FOLR1 (folate receptor alpha)
- GDE1 (glycerophosphodiester phosphodiesterase 1)
- H1-2 (H1.2 linker histone, cluster member)
- H2AZ2 (H2A.Z variant histone 2)
- IGF2BP3 (insulin like growth factor 2 mRNA binding protein 3)
- ITGBL1 (integrin subunit beta like 1)
- L1CAM (L1 cell adhesion molecule)
- LCN2 (lipocalin 2)
- MALL (mal, T cell differentiation protein like)
- MOXD1 (monooxygenase DBH like 1)
- OSBPL10 (oxysterol binding protein like 10)
- PSAT1 (phosphoserine aminotransferase 1)
- PSPH (phosphoserine phosphatase)
- QPRT (quinolinate phosphoribosyltransferase)
- RUBCNL (rubicon like autophagy enhancer)
- SFRP4 (secreted frizzled related protein 4)
- SLC26A2 (solute carrier family 26 member 2)
- SRPX (sushi repeat containing protein X-linked)
- STS (steroid sulfatase)
- TMT1A (thiol methyltransferase 1A)
- TNFSF10 (TNF superfamily member 10)

Down-regulated or lower (82):
- ADM (adrenomedullin)
- ADO (2-aminoethanethiol dioxygenase)
- ANPEP (alanyl aminopeptidase, membrane)
- ARL4C (ARF like GTPase 4C)
- AURKA (aurora kinase A)
- BAMBI (BMP and activin membrane bound inhibitor)
- BHLHE40 (basic helix-loop-helix family member e40)
- BTG1 (BTG anti-proliferation factor 1)
- CA12 (carbonic anhydrase 12)
- CA2 (carbonic anhydrase 2)
- CCNE2 (cyclin E2)
- CCNF (cyclin F)
- CCR7 (C-C motif chemokine receptor 7)
- CD9 (CD9 molecule)
- CDC25A (cell division cycle 25A)
- CDCA4 (cell division cycle associated 4)
- CDKN1B (cyclin dependent kinase inhibitor 1B)
- CITED2 (Cbp/p300 interacting transactivator with ED-rich tail 2)
- DDIT4 (DNA damage inducible transcript 4)
- DNAJB1 (DnaJ heat shock protein family (Hsp40) member B1)
- DNAJB9 (DnaJ heat shock protein family (Hsp40) member B9)
- DSP (desmoplakin)
- DUSP2 (dual specificity phosphatase 2)
- FOSL1 (FOS like 1, AP-1 transcription factor subunit)
- FOSL2 (FOS like 2, AP-1 transcription factor subunit)
- GATA3 (GATA binding protein 3)
- GDF15 (growth differentiation factor 15)
- GLRX (glutaredoxin)
- HBEGF (heparin binding EGF like growth factor)
- HMOX1 (heme oxygenase 1)
- HOXA5 (homeobox A5)
- IER5 (immediate early response 5)
- IGFBP5 (insulin like growth factor binding protein 5)
- INSIG1 (insulin induced gene 1)
- JMJD6 (jumonji domain containing 6, arginine demethylase and lysine hydroxylase)
- KBTBD11 (kelch repeat and BTB domain containing 11)
- KLK11 (kallikrein related peptidase 11)
- MAFF (MAF bZIP transcription factor F)
- MCL1 (MCL1 apoptosis regulator, BCL2 family member)
- MED17 (mediator complex subunit 17)
- MYBL1 (MYB proto-oncogene like 1)
- MYC (MYC proto-oncogene, bHLH transcription factor)
- NFIL3 (nuclear factor, interleukin 3 regulated)
- NFKBIA (NFKB inhibitor alpha)
- NQO1 (NAD(P)H quinone dehydrogenase 1)
- NR4A3 (nuclear receptor subfamily 4 group A member 3)
- NXT1 (nuclear transport factor 2 like export factor 1)
- PDE4D (phosphodiesterase 4D)
- PDZK1 (PDZ domain containing 1)
- PFKP (phosphofructokinase, platelet)
- PHLDA1 (pleckstrin homology like domain family A member 1)
- PNMA1 (PNMA family member 1)
- PPM1D (protein phosphatase, Mg2+/Mn2+ dependent 1D)
- PTX3 (pentraxin 3)
- RGCC (regulator of cell cycle)
- RGS2 (regulator of G protein signaling 2)
- SACS (sacsin molecular chaperone)
- SCGB2A2 (secretoglobin family 2A member 2)
- SDC4 (syndecan 4)
- SIAH2 (siah E3 ubiquitin protein ligase 2)
- SIK1 (salt inducible kinase 1)
- SLC16A3 (solute carrier family 16 member 3)
- SLC38A2 (solute carrier family 38 member 2)
- SPARC (secreted protein acidic and cysteine rich)
- ST18 (ST18 C2H2C-type zinc finger transcription factor)
- TBX3 (T-box transcription factor 3)
- TFF1 (trefoil factor 1)
- TFF3 (trefoil factor 3)
- TGIF1 (TGFB induced factor homeobox 1)
- TICAM1 (TIR domain containing adaptor molecule 1)
- TIPARP (TCDD inducible poly(ADP-ribose) polymerase)
- TLR4 (toll like receptor 4)
- TNC (tenascin C)
- TNFRSF21 (TNF receptor superfamily member 21)
- TOB1 (transducer of ERBB2, 1)
- TSC22D2 (TSC22 domain family member 2)
- TUBB2A (tubulin beta 2A class IIa)
- VEGFA (vascular endothelial growth factor A)
- WT1 (WT1 transcription factor)
- XBP1 (X-box binding protein 1)
- YRDC (yrdC N6-threonylcarbamoyltransferase domain containing)
- ZFP36L2 (ZFP36 like 2 zinc finger CCCH-type)
